Organism: Mus musculus
Source: Enrichr library RNAseq Automatic GEO Signatures Mouse
Set type: genes differentially expressed between conditions of a GEO RNA-seq study

Up-regulated or higher (250):
Khdc1b, Dhh, Foxo1, Gli1, Cdca7l, Kif4, Fbln1, Arxes2, Tcf7l1, Serpine2, Hoxd11, Pik3ip1, Rbp4, B3galt2, Ica1l, Gab2, Mras, Smtnl2, Tmem45a, Ptprz1, Kpna7, Aicda, Apoc3, Mup10, Thbs4,
Trim61, Zbed3, C130074G19Rik, Ncapd2, Ptch2, Ca14, E330034G19Rik, Retn, Nlrp14, Pramel25, Cbs, Cyp27a1, Hpgd, Ube2q2l, Kifc1, Ano4, Fbxw14, Bcl2l10, Cdc25b, Rassf5, Ivns1abp, Noto, Kank1, Elobl, Zfp385b,
Fabp4, Padi6, Adrb3, Serpina3n, Tyro3, Ntng1, Knstrn, Npm2, Hsd11b2, Nexn, Slc25a13, Hoxa10, Obox2, Me3, Racgap1, Timeless, Chst8, Coq8a, Hoxd9, Gsn, Umodl1, Plk1, Irf6, Gas6, Ghr,
Cd164l2, Gdf9, Dlgap5, Zdhhc2, Ntrk3, Susd1, Slc45a3, Spsb1, Bmp15, Ubash3b, Plagl1, Fbxw15, Derl3, Fam169a, Tram2, Nr5a1, Sema5a, Zp2, Ppp1r15a, Fbxw24, Mycn, Mcm5, Amigo2, Nlrp4f, Hoxc10,
Gulo, Kcnk1, Sox12, Prr11, Fbxw28, Prc1, Zar1, Bcl11a, Cidec, Apoa1, Tubg2, Aspm, Ung, Incenp, Pdp1, Bpifb5, Omd, Hoxa9, Accsl, Fbxw16, Zranb3, Oas1d, Sh3bp4, Csdc2, Abcd2,
Hey2, Cfd, Dppa3, Eif4e1b, Esr2, Slc38a5, Obox1, Obox5, GM9747, Kcnq5, Ces1f, Trib2, Tent5b, Neu3, Fam78a, Tnni3, Rgs2, Mid1ip1, Plcl2, Cxxc4, Zfp41, Foxp4, Aff3, Lrrc17, Arhgef28,
Sel1l3, Tacc3, Ccdc14, Dpysl5, Emilin2, Apoa4, Ncaph, Pim3, Fzd7, D630003M21Rik, Lrrc10b, Tcl1, Bex4, Pold1, Tmem100, Fshr, Cables1, Heph, Hhip, Dnajc27, Map3k5, Amhr2, Syt13, Tox2, Galnt15,
Trim62, Ube2c, Mycl, Plp1, Ooep, Hoxc9, Inha, Sncaip, Mamdc2, Bub1b, Kcnh2, Uhrf1, Rfpl4, Pygb, Col11a1, Oas1e, Cryl1, Zp1, Fam3c, Osbpl6, Il17rb, Rhpn2, Kcnip3, Rassf6, Nr0b1,
Ccnb1, Adipoq, Bmp3, Peli2, C87977, Pknox2, Depdc7, Fbxw26, Prrt4, Zp3, Cpxm1, Sytl4, Pramel52-ps, Mpped2, H1f8, Tmprss13, Gtf2e2, Gfpt2, Mcm10, Ca3, Bmpr1b, Espl1, Fignl1, Hoxd10, Gdpd2,
Tpx2, St3gal4, Agtr2, Nfxl1, Cnnm1, Oas1c, Rcn1, Foxp2, Cnmd, Nnat, Chaf1a, Ccnb2, Epn2, Ogn, Ccno, Lama2, Gm2042, Rai2, Tex14, Adamts2, Nos2, Cdc20, Tdrd5, Pkdcc, Kazald1

Down-regulated or lower (250):
Spns2 Trp53inp2 Or4a78 Timp4 Aplp2 3425401B19Rik Abca7 Tgfbr1 Apln Sqle Myo7a Etv6 Lss 6430548M08Rik Stat5b Skil Ccn5 Zfp862-ps Mmp15 Tnfrsf9 Retreg1 Dusp1 Ltbp1 Srxn1 Plbd1
Ncoa7 Anxa1 Smad1 Npnt Xylt1 Fmnl3 Adra1d Sgk1 Abca2 Coq10b Runx3 Fads6 Lrrn1 Prlr Gm14410 Slc16a2 Cyfip2 Epdr1 Klhl30 Ghitm Ttc38 Acsl4 Sh2d5 Rab27a Cpeb4
Hs3st1 Crem Dnaja4 Fdps Plekhf1 Atp6v0e2 Epg5 Jarid2 Abhd4 Snx9 Macroh2a1 Runx2 Enpp6 Cabp1 Csrnp1 Ttyh3 Usp43 Far1 Cadm4 Frat2 Cyp51 Anxa11 Heg1 H2ac19 Mcu
Lrp8 Ric1 Pcyt1a Slc35f6 Stxbp6 Dpysl4 Slc35e2 D630023F18Rik Rims4 Rps6ka2 Lipg Pex10 Epb41l1 Slc60a1 Hmgcr Cdh15 Prrg1 Rbm47 Slco1a5 Elovl5 Socs1 Apol6 Ankrd9 Stard4 Sytl3
Hsd17b7 Ephb2 Aebp1 Rora Slc25a30 Hycc1 Rgs12 Wdr41 Gm2a Tspan11 Idh1 Trpm6 Adora1 Plcb2 Slc6a6 Islr2 Furin Baiap3 Ldhd Cyp11a1 Parm1 Stat5a Zfp516 Ephx2 Nos3
Galnt7 Lgr4 Atp11a Sdc3 Pip5k1b F10 Plch2 Ly75 Epb41l5 Zfhx2 Jph1 Pappa Hmgcs1 Bhmt Cish Tmem71 Ltf Clcn5 Lgmn Idi1 Gpr141 Tmx1 Onecut2 Mbp Txndc2
Prkca Pex1 Tob1 Inpp5j Sfrp4 Dhcr7 Cemip Asap1 D16Ertd472e Tgfa Rnf152 Arfgef2 Ryr1 Rasa3 Sav1 St3gal1 Vegfa Mapk4 Tlcd4 Slc12a8 Elapor1 Ttyh2 Tfcp2l1 Lpar2 Tmem135
Mapkapk3 Ldlr Rnf180 Nrarp Atp1a3 Fut8 Acly LHFP Aatk Basp1 Dsc2 Fzd4 Slc23a2 Unc13d Mcf2l Xpnpep2 Id2 Bhlhe40 Jakmip3 Cntnap5a Ccdc33 Pnpo Fkbp5 Ptprn Gxylt2
Kcnj16 Mmel1 Tmed5 Ccdc126 Endod1 Spag1 Cttn Parvb 1110002E22Rik Plekhg4 Sesn3 Gask1b Soat2 Slc6a7 Rab31 Mug5 Atp13a3 Aif1l Nol4l Lpcat3 Efhd1 Slc47a1 Itpr2 Notch3 Nrn1
Tns3 Hs6st1 Tbc1d8 Plin4 Ano8 Ptgfr Bace2 Ccrl2 Nrcam Pitpnc1 Cd93 Slc35e3 Kalrn Gm44245 Pfkfb3 Tmem62 Amdhd1 Homer3 Saa2 Add2 Zfp52 Zfp948 Col5a3 Homer2 Kcnab3

Gene set: Cyclophosphamide Effects Ovarian Development GSE128240 1
Study: GSE128240
